Gene list: CPC014 VCAP 24H-m9948-10.0
Species: Homo sapiens
Database: Enrichr library LINCS L1000 Chem Pert
Set type: genes differentially expressed after treatment with a drug or compound
Resource: https://clue.io/

Up-regulated or higher (100):
- ATP5PO (ATP synthase peripheral stalk subunit OSCP)
- ACO2 (aconitase 2)
- DMD (dystrophin)
- LAPTM4A (lysosomal protein transmembrane 4 alpha)
- HBS1L (HBS1 like translational GTPase)
- ZNF586 (zinc finger protein 586)
- FAM13A (family with sequence similarity 13 member A)
- UBE3B (ubiquitin protein ligase E3B)
- CCND3 (cyclin D3)
- PCM1 (pericentriolar material 1)
- NFIB (nuclear factor I B)
- ADCY2 (adenylate cyclase 2)
- PREPL (prolyl endopeptidase like)
- DAZAP1 (DAZ associated protein 1)
- CNTN2 (contactin 2)
- AGGF1 (angiogenic factor with G-patch and FHA domains 1)
- CREB3L2 (cAMP responsive element binding protein 3 like 2)
- CENPF (centromere protein F)
- KLHL21 (kelch like family member 21)
- CYLD (CYLD lysine 63 deubiquitinase)
- PHGDH (phosphoglycerate dehydrogenase)
- MYL9 (myosin light chain 9)
- DAXX (death domain associated protein)
- CLPP (caseinolytic mitochondrial matrix peptidase proteolytic subunit)
- OPCML (opioid binding protein/cell adhesion molecule like)
- EGFR (epidermal growth factor receptor)
- ATP6V0A2 (ATPase H+ transporting V0 subunit a2)
- CTSA (cathepsin A)
- PGRMC1 (progesterone receptor membrane component 1)
- DBI (diazepam binding inhibitor, acyl-CoA binding protein)
- LINC00588 (long independently transcribed non-coding RNA 588)
- PLSCR3 (phospholipid scramblase 3)
- AOC4P (amine oxidase copper containing 4, pseudogene)
- AASS (aminoadipate-semialdehyde synthase)
- CCND2 (cyclin D2)
- GRB10 (growth factor receptor bound protein 10)
- HCG4 (HLA complex group 4)
- CENPC (centromere protein C)
- SHB (SH2 domain containing adaptor protein B)
- WDTC1 (WD and tetratricopeptide repeats 1)
- LINC00597 (long independently transcribed non-coding RNA 597)
- CALCOCO1 (calcium binding and coiled-coil domain 1)
- DICER1 (dicer 1, ribonuclease III)
- FHL2 (four and a half LIM domains 2)
- H2BC4 (H2B clustered histone 4)
- ANP32A (acidic nuclear phosphoprotein 32 family member A)
- BSPRY (B-box and SPRY domain containing)
- C1orf54 (chromosome 1 open reading frame 54)
- APOO (apolipoprotein O)
- CPNE6 (copine 6)
- ACOX3 (acyl-CoA oxidase 3, pristanoyl)
- CALCOCO2 (calcium binding and coiled-coil domain 2)
- BNIP3L (BCL2 interacting protein 3 like)
- EDEM2 (ER degradation enhancing alpha-mannosidase like protein 2)
- ABRAXAS2 (abraxas 2, BRISC complex subunit)
- ACOX2 (acyl-CoA oxidase 2)
- COL11A2 (collagen type XI alpha 2 chain)
- MELK (maternal embryonic leucine zipper kinase)
- PNKP (polynucleotide kinase 3'-phosphatase)
- OXA1L (OXA1L mitochondrial inner membrane insertase)
- KAT6A (lysine acetyltransferase 6A)
- DEPDC5 (DEP domain containing 5, GATOR1 subcomplex subunit)
- ADAMTSL3 (ADAMTS like 3)
- ZSCAN12 (zinc finger and SCAN domain containing 12)
- REG1CP (regenerating family member 1 gamma, pseudogene)
- RHOV (ras homolog family member V)
- CLCNKB (chloride voltage-gated channel Kb)
- PMS2P3 (PMS1 homolog 2, mismatch repair system component pseudogene 3)
- NUP85 (nucleoporin 85)
- GUCA1A (guanylate cyclase activator 1A)
- MPC2 (mitochondrial pyruvate carrier 2)
- DLGAP1 (DLG associated protein 1)
- BFSP2 (beaded filament structural protein 2)
- BBIP1 (BBSome interacting protein 1)
- RFC5 (replication factor C subunit 5)
- COL4A6 (collagen type IV alpha 6 chain)
- DNAJC24 (DnaJ heat shock protein family (Hsp40) member C24)
- HSPH1 (heat shock protein family H (Hsp110) member 1)
- CD7 (CD7 molecule)
- CEP104 (centrosomal protein 104)
- LMO4 (LIM domain only 4)
- DRAM1 (DNA damage regulated autophagy modulator 1)
- C3orf52 (chromosome 3 open reading frame 52)
- CCDC9 (coiled-coil domain containing 9)
- DHTKD1 (dehydrogenase E1 and transketolase domain containing 1)
- KCNK1 (potassium two pore domain channel subfamily K member 1)
- GAB2 (GRB2 associated binding protein 2)
- DDB2 (damage specific DNA binding protein 2)
- CYP2J2 (cytochrome P450 family 2 subfamily J member 2)
- NREP (neuronal regeneration related protein)
- CACNA1B (calcium voltage-gated channel subunit alpha1 B)
- CUL9 (cullin 9)
- DLAT (dihydrolipoamide S-acetyltransferase)
- ABCF1 (ATP binding cassette subfamily F member 1)
- ANKS1B (ankyrin repeat and sterile alpha motif domain containing 1B)
- APOOL (apolipoprotein O like)
- GCFC2 (GC-rich sequence DNA-binding factor 2)
- HNRNPD (heterogeneous nuclear ribonucleoprotein D)
- SORBS3 (sorbin and SH3 domain containing 3)
- COL5A3 (collagen type V alpha 3 chain)

Down-regulated or lower (101):
- ABCB6 (ATP binding cassette subfamily B member 6 (LAN blood group))
- ACSBG1 (acyl-CoA synthetase bubblegum family member 1)
- ACTL7A (actin like 7A)
- ADCY9 (adenylate cyclase 9)
- ADGRE3 (adhesion G protein-coupled receptor E3)
- ADI1 (acireductone dioxygenase 1)
- AKT1 (AKT serine/threonine kinase 1)
- ALDH9A1 (aldehyde dehydrogenase 9 family member A1)
- ALDOA (aldolase, fructose-bisphosphate A)
- ANK1 (ankyrin 1)
- ANKRD13C-DT (ANKRD13C divergent transcript)
- APEH (acylaminoacyl-peptide hydrolase)
- APOC4 (apolipoprotein C4)
- ATOX1 (antioxidant 1 copper chaperone)
- ATP6V0E1 (ATPase H+ transporting V0 subunit e1)
- AXIN1 (axin 1)
- BCAP29 (B cell receptor associated protein 29)
- BCAT1 (branched chain amino acid transaminase 1)
- BCL3 (BCL3 transcription coactivator)
- BCL6 (BCL6 transcription repressor)
- BCLAF1 (BCL2 associated transcription factor 1)
- BDH2 (3-hydroxybutyrate dehydrogenase 2)
- BID (BH3 interacting domain death agonist)
- BLCAP (BLCAP apoptosis inducing factor)
- BNC2 (basonuclin zinc finger protein 2)
- CACNA1I (calcium voltage-gated channel subunit alpha1 I)
- CACYBP (calcyclin binding protein)
- CAPN9 (calpain 9)
- CARTPT (CART prepropeptide)
- CAT (catalase)
- CCNF (cyclin F)
- CCNK (cyclin K)
- CDC40 (cell division cycle 40)
- CDKN1C (cyclin dependent kinase inhibitor 1C)
- CDKN2D (cyclin dependent kinase inhibitor 2D)
- CEP68 (centrosomal protein 68)
- CHRNA4 (cholinergic receptor nicotinic alpha 4 subunit)
- CLEC1B (C-type lectin domain family 1 member B)
- CLEC2B (C-type lectin domain family 2 member B)
- CNOT4 (CCR4-NOT transcription complex subunit 4)
- COCH (cochlin)
- CORO1A (coronin 1A)
- CYLD (CYLD lysine 63 deubiquitinase)
- DPYD (dihydropyrimidine dehydrogenase)
- DST (dystonin)
- EGR4 (early growth response 4)
- ENPP1 (ectonucleotide pyrophosphatase/phosphodiesterase 1)
- EPS8L2 (EPS8 signaling adaptor L2)
- FAM149B1 (family with sequence similarity 149 member B1)
- FBP2 (fructose-bisphosphatase 2)
- FMO6P (flavin containing dimethylaniline monoxygenase 6, pseudogene)
- FN1 (fibronectin 1)
- GABRG2 (gamma-aminobutyric acid type A receptor subunit gamma2)
- GAL (galanin and GMAP prepropeptide)
- GJB3 (gap junction protein beta 3)
- GJB5 (gap junction protein beta 5)
- GJD2 (gap junction protein delta 2)
- H2AC4 (H2A clustered histone 4)
- H2BC8 (H2B clustered histone 8)
- HOXA5 (homeobox A5)
- IER3IP1 (immediate early response 3 interacting protein 1)
- IFT122 (intraflagellar transport 122)
- IGFALS (insulin like growth factor binding protein acid labile subunit)
- IKBKB (inhibitor of nuclear factor kappa B kinase subunit beta)
- IKBKE (inhibitor of nuclear factor kappa B kinase subunit epsilon)
- ITPR2 (inositol 1,4,5-trisphosphate receptor type 2)
- ITSN1 (intersectin 1)
- KARS1 (lysyl-tRNA synthetase 1)
- KAT8 (lysine acetyltransferase 8)
- KAZALD1 (Kazal type serine peptidase inhibitor domain 1)
- KCNJ13 (potassium inwardly rectifying channel subfamily J member 13)
- KRT31 (keratin 31)
- LDLRAP1 (low density lipoprotein receptor adaptor protein 1)
- LHCGR (luteinizing hormone/choriogonadotropin receptor)
- LHX2 (LIM homeobox 2)
- LLPH (LLP homolog, long-term synaptic facilitation factor)
- LONP2 (lon peptidase 2, peroxisomal)
- MAPK9 (mitogen-activated protein kinase 9)
- MBNL2 (muscleblind like splicing regulator 2)
- ME2 (malic enzyme 2)
- MOG (myelin oligodendrocyte glycoprotein)
- MSH6 (mutS homolog 6)
- NR2F6 (nuclear receptor subfamily 2 group F member 6)
- NUP133 (nucleoporin 133)
- NUP210 (nucleoporin 210)
- PAFAH1B1 (platelet activating factor acetylhydrolase 1b regulatory subunit 1)
- PIGB (phosphatidylinositol glycan anchor biosynthesis class B)
- PRL (prolactin)
- PROS1 (protein S)
- PUM2 (pumilio RNA binding family member 2)
- PYCR3 (pyrroline-5-carboxylate reductase 3)
- RACK1 (receptor for activated C kinase 1)
- SKP1 (S-phase kinase associated protein 1)
- TARBP1 (tRNA guanosine 2 -O-methyltransferase TARBP1)
- TEF (TEF transcription factor, PAR bZIP family member)
- TENT4A (terminal nucleotidyltransferase 4A)
- TLE6 (TLE family member 6, subcortical maternal complex member)
- TMEM230 (transmembrane protein 230)
- TRAM2 (translocation associated membrane protein 2)
- USP22 (ubiquitin specific peptidase 22)
- XYLB (xylulokinase)
